Organism: Homo sapiens
Source: Harmonizome dataset CM4AI KOLF21J CRISPRi Gene Perturbation Atlas
Set type: gene perturbation
Association: gene-gene perturbation associations by differential expression of gene A following perturbation of gene B
Measurement: gene expression by RNA-seq

Increased expression (229):
KIAA0825, GPR33, RGS8, FFAR1, LRRC55, OR13A1, EPO, FOXA2, SMYD1, ATG9B, HTR3C, AMDHD1, RUMY3, CYP2C19, CLDN14, C1orf146, NAPSA, CBLIF, TMC2, CCN5, MEIS1, ALAS2, TAL2, STAP1, PTTG2,
GALNT5, SLC35G5, NDRG1, RAX, NDUFA2, TMEM14C, TMPRSS11B, PLIN1, AGMAT, HLF, VTN, FGF21, SPINK4, ZNF467, SSTR5, SHCBP1L, ADAD2, CA1, RPL34, MS4A15, CRX, MAGED4, UCP1, GJB3, WT1,
GPR151, SSTR1, GLYAT, TBX15, TNFSF15, RASSF10, CYP4A11, CCL5, CX3CR1, SPDYE8, GPR35, SPIC, FRG2C, MYZAP, RPL24, PROZ, PIRT, MYPN, DYNLRB2, C15orf62, PCDHGA9, APH1B, LINC02268, LOC122526780, NFILZ,
CFAP157, RNF227, CIROP, KASH5, GGTA1, PABIR2, GIPC3, POU2F3, CNTN6, PNMA6F, SCRT2, LRIT3, CLDN9, MTNR1B, RAB44, OR2A1, FPR1, USH1G, TAS2R5, SLAMF1, ZAN, PRG4, GPR84, FGFBP2, PTH,
VCX3B, ATP2B2, CCR8, SLC12A3, ARHGEF38, SLC9A3, RNF151, AVP, TPPP2, RSPH10B2, THTPA, MYADML2, AQP8, RBBP8NL, ORM2, CLRN1, S100Z, NSL1, CNTF, IL12B, HSPB2, RORC, ERVV-2, DES, CCDC154,
TSPAN16, GAGE10, KAZALD1, SLC6A17, TIPE2, CA5A, PRSS33, SAMD7, HK3, PRR35, MORN5, GLRB, MUC17, RPS27, LRRC25, SLC22A24, TREH, CDH13, CBX6, HUS1B, C22orf42, TRIM7, ARL16, TBC1D26, CLCNKB,
ITGAM, PITX2, FXYD3, DHRS9, ST8SIA4, PCDHGA4, RNASE2, FGF7, FGF3, NWD1, ITGA8, EVPL, NMUR2, GSTT2, SPX, MYO1G, PTGS1, IRX1, SLC36A3, TAS2R41, IL27, ARHGAP40, PIK3C2B, GALNT15, CIB4,
RMI2, GOLGA8T, CFB, ATP6V0D2, PAGE2B, SERPINB4, PF4V1, SMIM15, ADAMTSL4, ZFP62, ARG1, LDHC, TRPC1, SLC23A1, TMEM191C, ASB16, PSMA7, MBD1, ELOC, CARM1, KCNAB3, RBIS, S100A10, FSTL5, ODR4,
SPTSSB, RPS24, CYP20A1, ZBTB11, ZBTB45, NR1D2, PAQR4, CMKLR2, SBK1, CYBA, HNRNPD, MRPS33, SLC4A4, RPL23, CAPN2, SLC25A3, UQCC2, STMN1, RPS12, PSMB1, FBXO42, BST2, PRDX1, EGFL7, OLFM1,
ME1, BCL11B, TMSB10, GNG12

Decreased expression (96):
ENPP2, MGLL, MNT, SLC7A14, RPL27A, KAT2B, GALNT12, UCMA, ATXN7L2, CNIH3, SLC4A9, RABEP2, ELAPOR1, PCDHA6, ACOT1, MXRA8, G6PC3, GLYCTK, CD36, CYP2S1, VSIG1, ACVR1C, LIPG, SPTLC3, MTMR9,
PTGFR, SERPINE3, TBX22, FRK, STAR, NLRP10, DPEP1, TGFB3, DEPTOR, VWA3A, RBM44, C6orf58, NXPH3, RSPH6A, HES4, MMP28, BFSP2, PRH2, TBC1D28, ZMYND15, C1orf232, GRIN1, GARIN1A, SAMD5, CALR3,
FCRLB, VAV1, USP32, CYP4Z1, LCP1, ACOT12, ITIH6, FRMPD2, R3HCC1, KIF12, BST1, ACSL6, TMPRSS5, TFDP1, TMEM86A, PRRG1, FAM53B, CHSY3, MNMIP1, GPATCH2, PDCL2, CHRM2, MTMR8, CARMIL3, IPO13,
SCAMP2, NAP1L4, OGA, CNN2, ZNF420, ZNF641, LRGUK, SETD1A, HERPUD1, LRRC75A, MPDZ, PUS7, ATAD3B, ONECUT2, MCRS1, ZMAT2, KIAA0408, EXO1, SP3, FGGY, DDX6

Gene list: KDM5B
lysine (K)-specific demethylase 5B.  (NCBI Entrez Gene Database, 10765)
